AA-02-FS13_10uM
Homo sapiens, Harmonizome dataset NIBR DRUG-seq U2OS MoA Box Gene Expression Profiles

Dose=10uM, Benzylhydrazine (Novartis, 11157)

Link: https://pubchem.ncbi.nlm.nih.gov/compound/11157
Set type: drug perturbation
Association: gene-drug perturbation associations by differential expression of gene following drug perturbation
Measurement: gene expression by RNA-seq

Increased expression (26):
RPS14 RPLP1 MZT2B RPL38 RPL18 ROMO1 COX6A1 MZT2A COX6B1 UQCR11 GSTP1 FAU S100A6 RPL28 UBC RPP21 NAA38 RPSA SSR4 OAZ1 BLVRB C19orf33 COX8A TMEM258 GUK1
ATOX1

Decreased expression (8):
- TARDBP (TAR DNA binding protein)
- MAGED1 (MAGE family member D1)
- ARF6 (ARF GTPase 6)
- MYL6 (myosin light chain 6)
- TIMMDC1 (translocase of inner mitochondrial membrane domain containing 1)
- CPA4 (carboxypeptidase A4)
- INTS4 (integrator complex subunit 4)
- MCM3 (minichromosome maintenance complex component 3)
